Experiment: TCF4 KD HUMAN GSE18560 CREEDSID GENE 1275 UP
Species: Homo sapiens
Database: ChEA3 benchmark signatures
Content: genes that go up after a single transcription factor is knocked out, knocked down or overexpressed (GEO study)

Genes (346):
GPA33, S100A14, RALB, LAPTM4A, PLCD3, LGALS3BP, GPRC5A, ETFA, VILL, CAPNS1, COX6A1, TMED7, PFN1, GHITM, TIMP1, FAT1, SPINT2, ZFP36, MSMO1, MYL12B, CORO1C, GPD1L, MID1IP1, COX6C, ACADVL,
CIB1, MYOF, NDRG1, HERPUD1, COX6B1, FA2H, RHPN2, TOB1, ITM2B, ID1, CD55, SLPI, AP3S1, FGFBP1, H2BC5, RPN1, PDCD10, ACAA1, CAP1, TMEM45B, SEC61B, PARP4, SEC61G, ALAS1, MISP,
COPG1, CLIC1, PSAP, WSB2, CYP51A1, AKR1C2, RAB6C, IDH1, EDF1, H2AC18, ANXA2P2, ISG20, FRMD3, SLC67A1, SRI, LGALS4, DAD1, GGT6, RAB25, DCTN3, HSPA5, TMEM139, CYFIP1, HDAC1, H1-0,
PTTG1IP, PLXNB2, MAL2, MFSD1, ARL14, UGT1A4, ARF6, TPM4, RAB11A, ACTB, SDCBP, TALDO1, TFF2, GSKIP, EMP1, RTL8C, DDR1, PPIB, VDAC1, H2BC12, RHOC, KDELR3, PHLDA2, NPTN, SPCS2P4,
ELOVL1, B4GALT5, NDUFA1, SEC13, CYSRT1, UQCR10, CYSTM1, DUSP5, ABHD3, SULT1A1, PPIC, TDP2, ANXA2, ASL, PLAC8, NAPRT, CAPN2, CD63, FHL2, KLF6, ANXA7, CYP1A1, F11R, SPINK4, MUC13,
TFF1, MGST3, ARPC5, CAST, NHERF1, ARPC1A, MVP, HIGD1A, DYNLT1, LGALS1, RABAC1, AKR1C1, NANS, SCP2, COPB1, ILK, SOCS6, S100A16, IFITM3, CYB5R3, ADGRE5, PPL, CTNNA1, HMGCS2, KRT18,
KRT19, POLD4, VAMP8, VCL, SDCBP2, SELENOS, B3GNT3, EPS8, NCOA4, IDI1, PLEC, GUCA2B, CSTB, NQO1, LAMB3, H2AC6, YWHAG, MUC2, CHMP2A, UBC, FTH1P5, PRR15L, TMEM54, HSPB1, IER2,
COXFA4, FTH1, COX7A2, TMED2, CMPK2, EFNB2, COX8A, VASP, ANXA4, MALL, SNX3, SEC23A, RHOF, ORMDL2, SQOR, DNAJB11, JOSD1, CLDN4, AGR3, B2M, SEC31A, CKMT1A, TNFRSF21, GDF15, ARPC1B,
ACTN4, TM4SF1, CTNND1, MYL12A, MFSD6, KLK10, PRR13, ISG15, COTL1, FUT3, SFN, HADHA, ELF3, ACTR3, SERINC1, CTSD, MORF4L1, S100A2, MKNK2, TMBIM1, KCNK1, TST, SEC61A1, CHMP2B, JUP,
MTCH1, NEU1, HADHB, SECTM1, VPS4B, DDIT4, INPP1, SURF4, TMBIM6, CREB3, RHOA, PRDX5, RNPEP, GFUS, STK24, ATP6V0D1, DSTN, CCL15-CCL14, CAPZB, SELENOK, CSRP1, PPP1CA, SSR2, SH3BGRL3, MAP1LC3B,
ABLIM1, AKR1C3, CRIP1, KLF5, SDC4, INSIG1, ACTG1, HLA-C, SMIM14, RBM47, ATG12, LMNA, CLDN7, TMEM14A, HSPA1B, S100A11, CHMP5, AGR2, SERP1, KRT8, MYD88, AGPAT2, GUCA2A, ECH1, TCF7L2,
TMEM125, ARL6IP5, PLS3, S100A4, CD24, NUDT4, TSPAN1, CLTB, TAX1BP3, KLF4, YWHAZ, S100A10, CRELD2, TM4SF4, S100P, KRT80, OST4, TAGLN2, UGT1A10, BLVRB, TXNRD1, DBI, MYL6, AQP3, MXD1,
PDCD6IP, KLK11, S100A6, TMED10, AK1, CD164, NET1, FXYD3, PLS1, F2RL1, TMT1B, CHP1, ASAP2, TM9SF2, AKR1B10, REG4, GNG5, SELENOF, RAB1A, RAP1B, ID2, ANXA11, FLNB, EZR, RPL36AL,
H19, PDZD11, IER3, ARL6IP1, ARF4, ETHE1, ACSL1, ASS1, ADIRF, TMSB4X, NORAD, VDAC2, OAS1, ALDH3A2, UBB, SLC44A4, COX4I1, P4HB, FOXQ1, ARPC2, OCIAD2
